Experiment: SMAD4 MUT MOUSE GSE47811 CREEDSID GENE 2626 DOWN
Species: Mus musculus (genes given as human orthologs)
Database: ChEA3 benchmark signatures
Content: genes that go down after a single transcription factor is knocked out, knocked down or overexpressed (GEO study)

Genes (159):
ABR, ADAT2, ALAD, ALOX5AP, ANTXR2, APLF, APTX, ARRDC2, ASPDH, ASPG, BARX1, BATF3, BTBD6, CADM4, CAPN13, CAPZA3, CASP4, CCNL1, CD48, CDK20, CDKN2B, CHAT, CHSY1, CLDN23, CLEC4D,
CNDP1, COL5A2, CPLX3, CREB3L3, CREB3L4, CXCL10, CYB561, CYP19A1, CYP1A2, DANCR, DBR1, DHTKD1, DHX35, DIPK1B, DMXL1, EGFLAM, ENPP5, EP300, EPHB4, FBXO34, FCGR3A, FCMR, FOXS1, FPR2, FUT1,
GGT1, GNL3, GON4L, GPAT3, GPRIN2, GPX3, GXYLT2, H6PD, HLCS, HPN, HTRA4, IGSF6, IL22, INHBE, KCNA3, KLHL40, KLHL9, KRT19, KRTAP7-1, LACTB, LAT, LHX5, LIPF, LRRK2, LRRN3,
LYRM4, LYZL1, MAPKAPK2, MEAK7, MGAT4C, MLH1, MUSK, NCLN, NEGR1, NEMP2, NMUR2, NRN1, ODAD4, OGFOD3, P3H2, PABPC5, PACRGL, PIWIL1, PLXND1, PODXL2, PPP1R14C, PPP1R36, PRDM10, PRDM5, PRPH,
PRSS45P, PTH2, RAB20, RASL10B, RSPH1, RTF1, SCN3B, SFT2D1, SHANK1, SHISA6, SIL1, SIRT1, SIT1, SIX6, SLAMF8, SLC17A7, SLC24A3, SLC26A5, SLC27A2, SLC35E2A, SLC38A5, SLC52A3, SLITRK6, SOX2, SPINK8,
STAC2, SULT1B1, SULT1D1P, SUOX, SWSAP1, TAF5, TAFA1, TBX21, TECRL, TEKT1, TK2, TLR2, TMEM101, TMEM232, TMEM52B, TNFAIP6, TOMM20L, TRHDE, TSSK2, TYW3, UACA, UBL3, UFL1, ULBP1, UOX,
VARS1, VWCE, WDR5B, XIRP1, XPC, XRCC1, ZAN, ZC3H8, ZFC3H1
